Gene list: Genes Down-Regulated In Genes Changed In HDACi 4B Vs Vehicle Treated Healthy Donor Blood Cells GSE30933
Species: Homo sapiens
Database: Enrichr library HDSigDB Human 2021
Study: GSE30933
Set type: gene signatures collected for Huntington's disease research
Resource: https://www.hdinhd.org/

Genes (390):
LINS1, DMAC2L, YBX1, GNL3L, MKKS, BPNT2, ENDOG, TNFSF13, TP53, PRDX3, ACSL5, CETN2, GTF3C6, ADCK1, ATP6V1F, RRP15, ATG7, LGALS9C, SPIB, LAIR1, TMEM268, IL12RB1, MPHOSPH6, NAT10, PIGW,
BORCS7, MRPL15, ATL3, DESI1, GPATCH4, LRRC41, MRPL54, GALK2, CCDC34, GBE1, LARS2, CAPN1, TUBB4B, HPS1, WDR4, HIP1, UBA7, DNAJC25-GNG10, CPSF2, CCL2, CENPS, ALG1, ME2, RRP9, LANCL2,
MICOS13, CACYBP, CTPS1, TRMT2B, ESR1, MLEC, PLK4, NOG, GPR84, ICAM1, GIMAP8, PDPK1, DHRS4L1, GPI, SIDT2, MPDU1, DNAJC3, DDX47, AGMAT, FAM86B2, RNH1, MAN2B2, FBXO6, SLC52A1, ARMC10,
FRMD3, SPCS3, RNASEL, PDE12, ALG1L2, TAPBPL, SGPL1, CEP152, NSDHL, SLC6A6, ACLY, PLPP5, COX8A, ALDH6A1, C1QBP, NBN, COQ2, SLC1A3, HMBS, DUS3L, PFAS, AFG3L2, COPS7A, RSU1, NOP16,
HM13, GATB, DHRS4, STEAP3, UTP14A, RAD51AP1, MCRIP2, RABL2B, MTHFD1L, ARSB, SLC2A9, KNOP1, ABHD16A, THOC6, POGLUT3, TYSND1, GRWD1, NR2C2AP, ITPA, RCN1, MRPL24, RARRES1, EBNA1BP2, GOSR2, NCF1,
MAPK13, PDPK2P, UBFD1, APOL6, COMMD1, CLASP2, TUBA1A, POLR1C, AP5S1, URM1, DNPH1, PHACTR1, PGLS, RRP12, PGAM1, RBM28, GTF2IRD2, FAM174A, COG7, SLC52A2, CHCHD4, ATF5, MYDGF, ODC1, PTRHD1,
ARHGAP30, CENPS-CORT, GPR137, WDR12, NOMO1, RRM2, ACO2, TEDC1, FKBP2, HVCN1, DNPEP, ATP2A2, SNX5, SELENOS, COPRS, NCF1B, SLC2A8, EPC1, TOR3A, TSEN2, PCCB, OSGIN1, HDGF, FERMT3, LACTB,
RB1, DNAJA4, ECD, SCIMP, GUF1, SRPRB, EIF4E2, RABL3, COMT, URB2, ZNF185, TSPAN4, MOB3C, MR1, NRAS, FASN, PSMA1, NRP1, HEATR1, ALG13, PSMB10, RABL2A, ALYREF, COA4, SRPK2,
ZBTB3, WASHC2A, SLC35B1, CD84, MRTO4, MED8, NME2, GUCD1, TIA1, LGALS9, TTC27, FUOM, ZDHHC24, DPH3, DDT, CCNL2, PLOD3, DPP3, PMM2, LST1, KCNK13, ANKHD1, IL27RA, LGALS9B, NAGPA,
MAP3K20, ACOX1, HINT3, HAMP, ARMC6, PSMB5, PEBP1, NAAA, APEX2, GIT2, PSEN2, LAIR2, LETM1, RESF1, RBMX, TMEM192, MMP25, ACTB, NME1-NME2, ACY1, CYB5D1, PRXL2C, WASHC2C, GMPPB, PTRH1,
YWHAB, DNAJB12, RBM4B, ATP5MC1, SPCS2, PEX10, CNOT9, ABITRAM, TTF2, ELOVL1, NME2P1, RBM3, SPAG7, NUPR1, SUV39H1, GTF2IRD2B, FEZ2, ST3GAL5, TPCN2, RTP4, SNTB1, CLEC4A, PDIA6, NLN, FCRL2,
TUBB6, BTK, CXCL12, GTF2H3, FBN2, BMP2K, SLC3A2, HAUS4, SLC25A14, G6PC3, SLC5A6, ZCWPW1, SUSD1, LYPLA1, EEF2KMT, ALG8, SQSTM1, DIMT1, SNU13, SNX8, TRPV2, ENC1, NACA, NDUFA9, ZNF24,
GIMAP6, NR1H3, PTPN2, APOBR, ILF3, CDKAL1, AP1B1, NCF1C, PEMT, MAGED2, BANF1, AHSA1, PVRIG, DHRS4L2, PGAM4, CANX, DPH3P1, CGAS, EIF2B3, CHMP2A, WAC, SEC22C, BLNK, ISOC2, PCK2,
SFXN4, RALB, NOMO3, DNM1L, TOMM40, DDTL, CCNYL1, CYC1, FAM86B1, PARVB, ALG14, PRXL2A, SCARB1, MIPEP, PAK1IP1, SPRYD4, B9D2, MRPS7, GGCT, DRC9, UTP14C, FICD, EARS2, PLOD1, ARFGEF2,
DPH2, FCRL1, RPS21, ITPR2, LSM12, UFC1, ADI1, ITFG2, CNPY3, QKI, NOMO2, SRM, SAMD4A, ANKHD1-EIF4EBP3, CCNYL3, CRTAP, ERCC1, BRMS1, RIT1, PES1, DNAJC25, MGLL, KMO, CCNYL2, PCBD1,
HSPH1, TNFRSF14, CNIH1, MRPL27, OSTC, SRFBP1, MYO7A, LYRM2, RASGRP3, JADE2, TNFRSF17, ACP2, IPO4, GART, PDIA4
